# CPC006 SW480 6H-ro 28-1675 ?-160.0

Organism: Homo sapiens
Source: Enrichr library LINCS L1000 Chem Pert
Set type: genes differentially expressed after treatment with a drug or compound
Resource: https://clue.io/

Up-regulated or higher (81):
- INSL3 (insulin like 3)
- AAK1 (AP2 associated kinase 1)
- TJAP1 (tight junction associated protein 1)
- PDGFRL (platelet derived growth factor receptor like)
- KBTBD2 (kelch repeat and BTB domain containing 2)
- BEX4 (brain expressed X-linked 4)
- CLIP1 (CAP-Gly domain containing linker protein 1)
- RFC2 (replication factor C subunit 2)
- CPD (carboxypeptidase D)
- CALCRL (calcitonin receptor like receptor)
- SLC19A4P (solute carrier family 19 member 4, pseudogene)
- ZNF787 (zinc finger protein 787)
- CNOT7 (CCR4-NOT transcription complex subunit 7)
- CEP76 (centrosomal protein 76)
- OLFML2B (olfactomedin like 2B)
- FYN (FYN proto-oncogene, Src family tyrosine kinase)
- CDH3 (cadherin 3)
- NPRL3 (NPR3 like, GATOR1 complex subunit)
- CCNE2 (cyclin E2)
- STX1A (syntaxin 1A)
- ARID4B (AT-rich interaction domain 4B)
- MOG (myelin oligodendrocyte glycoprotein)
- NMT1 (N-myristoyltransferase 1)
- KXD1 (KxDL motif containing 1)
- IL16 (interleukin 16)
- MTERF3 (mitochondrial transcription termination factor 3)
- OGT (O-linked N-acetylglucosamine (GlcNAc) transferase)
- DNTTIP2 (deoxynucleotidyltransferase terminal interacting protein 2)
- DNM1L (dynamin 1L)
- BCL7C (BAF chromatin remodeling complex subunit BCL7C)
- WASHC3 (WASH complex subunit 3)
- ZNHIT2 (zinc finger HIT-type containing 2)
- KIF15 (kinesin family member 15)
- IDE (insulin degrading enzyme)
- CRBN (cereblon)
- FBLN2 (fibulin 2)
- PTPN21 (protein tyrosine phosphatase non-receptor type 21)
- CITED2 (Cbp/p300 interacting transactivator with ED-rich tail 2)
- H1-10 (H1.10 linker histone)
- RBKS (ribokinase)
- KDM4B (lysine demethylase 4B)
- AAGAB (alpha and gamma adaptin binding protein)
- ZNHIT3 (zinc finger HIT-type containing 3)
- ADSL (adenylosuccinate lyase)
- IGF1R (insulin like growth factor 1 receptor)
- LRPAP1 (LDL receptor related protein associated protein 1)
- ADAMTS6 (ADAM metallopeptidase with thrombospondin type 1 motif 6)
- AP3B1 (adaptor related protein complex 3 subunit beta 1)
- LMO4 (LIM domain only 4)
- XPNPEP1 (X-prolyl aminopeptidase 1)
- AKAP13 (A-kinase anchoring protein 13)
- ZNF783 (zinc finger protein 783)
- CYP2R1 (cytochrome P450 family 2 subfamily R member 1)
- REX1BD (required for excision 1-B domain containing)
- TNFRSF11B (TNF receptor superfamily member 11b)
- TCF3 (transcription factor 3)
- LDB3 (LIM domain binding 3)
- CCKAR (cholecystokinin A receptor)
- EIF2B3 (eukaryotic translation initiation factor 2B subunit gamma)
- KNG1 (kininogen 1)
- RB1 (RB transcriptional corepressor 1)
- KCNJ12 (potassium inwardly rectifying channel subfamily J member 12)
- KLHL9 (kelch like family member 9)
- INF2 (inverted formin 2)
- ZNF79 (zinc finger protein 79)
- ADH5 (alcohol dehydrogenase 5 (class III), chi polypeptide)
- ACADL (acyl-CoA dehydrogenase long chain)
- P2RY13 (purinergic receptor P2Y13)
- C1orf54 (chromosome 1 open reading frame 54)
- ZNHIT6 (zinc finger HIT-type containing 6)
- ACO2 (aconitase 2)
- CYP2A7 (cytochrome P450 family 2 subfamily A member 7)
- RETSAT (retinol saturase)
- ABCA1 (ATP binding cassette subfamily A member 1)
- MLEC (malectin)
- BIRC3 (baculoviral IAP repeat containing 3)
- PHGDH (phosphoglycerate dehydrogenase)
- PHC1 (polyhomeotic homolog 1)
- NRF1 (nuclear respiratory factor 1)
- EIF4B (eukaryotic translation initiation factor 4B)
- AIMP1 (aminoacyl tRNA synthetase complex interacting multifunctional protein 1)

Down-regulated or lower (88):
ABCC3 ABHD2 ABHD6 ABLIM1 ADAMTS7 ADCK2 ADO AHNAK AKR1C1 AOAH APLNR APOE ARHGAP28 ASCC3 ASIC2 ATP6V1E1 ATP9A BATF BCAT2 BMP7 BRF2 BTBD3 BTBD7 BTF3 BZW1
CALM1 CAPNS1 CAPRIN1 CCDC81 CCL18 CCL5 CD207 CD8B CDC42EP1 CDH2 CDKN2D CEP85 CLN5 CLP1 COG7 CPNE6 CRYGC CSGALNACT2 CUL4B CYLC1 DDX17 DEPDC5 DHRS2 DKC1 DOK4
DSG2 DUSP3 DYNLL1 EHMT1 EID1 EPHX2 ERBB3 FUBP1 GDI2 GGA1 GHRHR GMDS GMIP GRIN1 H2BC5 HNRNPH2 HNRNPL IDH2 LDAH NPEPL1 PCLAF PIP4K2C PPIL2 PRB1 PUM2
RAB11FIP2 REEP4 RETREG2 RFX5 RNMT RPA1 RREB1 SCP2 TEX41 TMEM106C TMEM267 TP53BP1 VCAN
